Organism: Homo sapiens
Source: Enrichr library L1000 Kinase and GPCR Perturbations
Set type: genes differentially expressed after knockdown, knockout, mutation or overexpression of the named gene
Resource: https://clue.io/

Up-regulated or higher (300):
MXD1, CDK5, GABRR2, ZFP36, TSSK2, ZNF248, KLHL1, RNF31, PPP1R37, DGKG, MTHFSD, TIMP2, NCKIPSD, GGT1, ZNF668, LRRC47, ERC1, CCNG2, CRYGA, NEU2, REPS1, NGB, CAMK1D, RAP1GAP, NOD1,
EPB41L4A, DDIT4, NMI, NOS1, GPR173, SIGLEC7, POU2F2, H3C10, KATNIP, IGFBP5, DCAF13, RXRG, ZNF667, IL18BP, TP53BP1, PFKFB2, INPP5D, BARX1, TGM5, ARMC7, AVPR1A, PPARG, CCDC57, SLTM, LLPH,
MTHFR, TNPO3, KIR3DS1, GPR4, P4HA2, AGRN, RNF122, PTMS, KANK3, LOC100130741, MYH15, NOTCH1, SAFB2, SRP19, FIG4, NSD3, PSMD5, H2AC18, PAX5, HSPA9, OSBP, DUSP21, DERL1, GNAT2, FAAP24,
PLXNB2, PCDHA10, PCDHB1, RYK, TP53I11, PSG11, CEBPD, MMP24, SLC35E2B, MOS, TMEM131L, HOXA7, GPR161, BMX, CRB1, CDK3, DNAH3, GLUD2, SPI1, TRBC2, VWA7, FLII, WDR48, SLC35A1, TBC1D31,
FZD1, MKNK1, GFRA3, HS2ST1, PIP4K2B, ZBTB7A, SLC25A23, JRK, AGER, MAP1A, GIP, TRPV5, C5AR1, USP22, SERPIND1, LOC730227, ARFGAP3, ZNF10, RIN1, ZSCAN9, RBM12B-AS1, LHX3, SOX4, G3BP1, FGD2,
CASP10, UNKL, RREB1, STAP2, RPL3L, CFAP410, KCNJ9, GFOD3P, GRIA1, DRD2, NPHP1, CACNA1G, SARDH, BRSK2, GAL3ST1, POLRMT, TNPO2, SLC25A12, SOCS3, PHYHIP, PLEKHA8P1, POMT2, GLRX3, KCNA1, YEATS2,
ST3GAL2, IRF2, CCNJL, LSM1, RFXAP, ASPSCR1, EFNA4, MADCAM1, PLEKHA4, ROBO4, GRN, WHRN, THOC1, NGLY1, GATA2, H4C7, SPTBN4, FSCN1, CARD10, HES1, NTN3, PLXNA1, BPNT2, LRRFIP1, MC3R,
DMAC2, FBXL18, DGCR6L, FGFBP1, PNRC1, FRMD8, ECE2, PPIP5K1, FSCN2, UBE2Q1, ABL1, ZNF362, PRPSAP1, MIR622, DISC1, SEMA6B, INSL5, ZFTRAF1, ATRX, SEMA7A, SLC52A1, ZC3H12A, AGGF1, BCL3, GTF3C5,
PRIM2, LDAF1, ZNF580, UBAP1, LGALS8, MKRN7P, HYI, CA7, PRDM12, ZP2, TBX4, MAPK8IP2, TCP10L3, MGAT3, PRX, SYNGR1, SLC14A2, RBM7, CD1E, KRT32, IFT56, KIFC3, GATA1, FER1L4, MAU2,
PRKCD, SLC8B1, PHLDA2, NCAPH2, ZNF385D, H3C8, KLK14, FUCA1, TP63, ANKRD49, ZNF32, SLC6A6, LOC100505870, LCMT2, GATB, SLC9A3, TBX10, HUWE1, ZBED1, UBQLN2, METTL5, GABRG2, KLHL12, SOX13, ZC3H7B,
ARAP1, NUDCD3, SFRP5, FRMD4A, UNC45A, MTSS2, KCNC3, ZNF224, H2AP, PGAP3, MAP2K5, CSF3, CHRNA9, LDHA, PPP6R2, GOLGA8G, HFE, LAMP2, IDUA, PRDM10, SUGP1, ASMTL-AS1, H1-1, CEACAM3, NPR3,
MT1G, MIR600HG, MYL9, RARB, SHH, TONSL, OXLD1, C1QB, GOLGA4, IL5RA, LFNG, CAT, RBPJL, AGPAT4, DAXX, TMEM143, BMP8A, FCGR2C, ZER1, ABHD8, GRK5, MVP, KIAA0485, CHMP5, KRTAP1-1

Down-regulated or lower (300):
AAGAB ACE ADAM2 ADAM5 AKR7A2 AMOT ANAPC5 ANGEL2 ANKRD26 AP3S1 APOA4 ARHGAP17 ARHGAP19 ASB13 ASNS ATG12 AUNIP AVPR1B BBS7 BCL7B BFSP2 BICDL1 BRD3OS BUB1 C1orf105
C1orf159 C1orf35 CASS4 CCDC25 CCDC88C CCNA2 CCNB1 CDC42 CDCA3 CDCA8 CDK1 CENPA CENPT CHAC1 CHD2 CHST3 CIITA CILP CISD1 CKS2 CLASP2 CNPPD1 COG2 COX10 CREB1
CRH CSK CST8 CT62 DCAF17 DDX28 DDX43 DEDD DEPDC1 DESI1 DGCR11 DGKE DHX58 DICER1 DMAC2L DMTF1 DNAI2 DUS2 DUSP14 DUSP3 E2F1 EIF2B3 EIF2S2 ELAC1 ELOVL2
ELP5 EPYC ERAP1 ERGIC2 ESYT1 EXOG EXOSC8 EXOSC9 F5 FAM90A1 FKRP FOXM1 FXN GABPB1 GCNT4 GDAP1L1 GEMIN8 GFM1 GLE1 GLRA2 GLYR1 GNGT1 GNPDA1 GOLGA2P5 GPR132
GTF3C2 GTF3C3 H2AZ1 HCG26 HDGFL3 HIC1 HIRIP3 HMMR HPSE2 HRH1 HSDL2 HTR5A IAPP IFNA10 IGHG1 IL1RAPL1 IL1RAPL2 IRGC ITPA KCNG2 KDM4D KIF1C KIF2C KIR3DX1 KLHL22
KRT37 KRTAP2-4 LARP4 LBR LDHB LGALS14 LINC01558 LINC01587 LMBR1L LOC100287483 LOC51145 LRRC20 LRRC37BP1 LRTM1 MAP7D3 MASP1 MBL1P MBNL1 MC2R MC5R MCM3 MCOLN3 MEOX1 MGST3 MIA2
MMP26 MNAT1 MRPS2 MTMR6 MTNR1B MXD3 MYBPC3 MYC MYCBP N4BP3 NAA38 NCBP1 NEDD8 NEMP1 NFX1 NHLH1 NOL8 NPAT NPM1 NRF1 NSUN5P2 NT5DC2 NUDT11 NUP205 NUP85
NUP98 OR1A1 OR1G1 OR2H1 OR7E19P OSM OXA1L PAPPA2 PARG PAWR PAX4 PCNA PDE12 PDHA2 PHTF2 PIBF1 PIK3R4 PIN1 PKD1L1-AS1 PKMYT1 PLK1 PLP2 PPIA PRAMEF11 PRKAA2
PRMT2 PSMD7 PTPRE PTTG1 RAD51 RAD54B RBM15B RBM5 RBMY2FP RCHY1 RECQL5 RETREG2 RFX7 RHPN1-AS1 RPA1 RPA2 RPL13A RPL23A RPL32 RPL7A RPLP0 RPS13 RPS16 RPS20 RPS24
RPS27 RPS29 RTF2 SETD2 SFXN3 SKIC8 SLC11A2 SLC13A4 SLC5A5 SMAD4 SMC1A SMURF1 SORBS2 SPAG7 SRSF10 SRSF6 ST7L STAT3 STEEP1 STRADA STX17 SZT2 TADA2A TAF12 TAPBP
TARDBP TBC1D19 TBC1D29P TBXA2R TCERG1 TDRD3 TDRD7 TEDAR TEDC2 TIMP1 TINF2 TIPARP TLCD3A TMEM50A TMEM80 TMPO TOP3A TRA2B TRAF3 TRAF6 TREX2 TRIM10 TRMT11 TROAP TTPA
TUBGCP4 TULP2 UBE2N UBQLN3 UBR7 UFC1 USP29 UTP14A VAX2 WDCP WRNIP1 XPA YME1L1 YY2 ZDHHC18 ZNF132 ZNF197 ZNF23 ZNF276 ZNF34 ZNF613 ZNF623 ZNF695 ZNF821 ZSWIM1

Set: F2R knockdown 96h PC3
